Organism: Homo sapiens
Source: Enrichr library LINCS L1000 Chem Pert
Set type: genes differentially expressed after treatment with a drug or compound
Resource: https://clue.io/

Up-regulated or higher (22):
- ABL1 (ABL proto-oncogene 1, non-receptor tyrosine kinase)
- AMZ2 (archaelysin family metallopeptidase 2)
- ARHGAP28 (Rho GTPase activating protein 28)
- BLOC1S1 (biogenesis of lysosomal organelles complex 1 subunit 1)
- CA12 (carbonic anhydrase 12)
- CACYBP (calcyclin binding protein)
- CASQ2 (calsequestrin 2)
- CHRDL1 (chordin like 1)
- CLPX (caseinolytic mitochondrial matrix peptidase chaperone subunit X)
- CRISP1 (cysteine rich secretory protein 1)
- CTBP2 (C-terminal binding protein 2)
- DSG2 (desmoglein 2)
- FYN (FYN proto-oncogene, Src family tyrosine kinase)
- HESX1 (HESX homeobox 1)
- HSPH1 (heat shock protein family H (Hsp110) member 1)
- IGFBP1 (insulin like growth factor binding protein 1)
- IGHM (immunoglobulin heavy constant mu)
- MELK (maternal embryonic leucine zipper kinase)
- NAXD (NAD(P)HX dehydratase)
- NOTCH1 (notch receptor 1)
- PHGDH (phosphoglycerate dehydrogenase)
- SKIC2 (SKI2 subunit of superkiller complex)

Down-regulated or lower (9):
- IPO9 (importin 9)
- APAF1 (apoptotic peptidase activating factor 1)
- PRR16 (proline rich 16)
- ARHGEF40 (Rho guanine nucleotide exchange factor 40)
- CDH18 (cadherin 18)
- NTRK2 (neurotrophic receptor tyrosine kinase 2)
- OXCT1 (3-oxoacid CoA-transferase 1)
- TRIB3 (tribbles pseudokinase 3)
- STAT5B (signal transducer and activator of transcription 5B)

Set: CPC008 VCAP 6H-ncgc00166395-02-10.0
